Gene set: BRD-K14695590
Species: Homo sapiens
Database: Harmonizome dataset LINCS L1000 CMAP Chemical Perturbation Consensus Signatures
Set type: small molecule perturbation
Association: gene-small molecule associations by differential expression of gene following small molecule perturbation
Measurement: gene expression by L1000 assay

Increased expression (157):
TIMM17B SAR1B POLR2B TSPAN3 ANKRA2 SNRNP27 EDNRA C4BPB TMEM50B ROBO1 CRIPT NEK1 KNG1 ACTR6 F3 REPS2 CBFA2T2 FMR1 MCCC2 PHTF2 SERPINA7 ANKRD36 TVP23B INTS12 GHR
MPC1 PIGA F8 EXOC7 IL1R1 APOH HAX1 PAQR3 EGR2 ATP7A RANBP9 NR2C2 NAPG PPP6C TMEM165 GRIK2 SNRPG CD302 ACSL4 CHD1 MMP19 UAP1 STAM2 ARL15 CEMIP2
COPS4 AZGP1 ALDH6A1 MBL2 EYA1 NAA35 ITGAV MARCHF1 CDH11 LYPLA1 N4BP2L2 NHS CYP39A1 SNX19 EFHD1 SYNDIG1 TAB2 YPEL5 SNX2 GPN3 KDELR2 AIMP1 PSMD12 MOCS2 ANAPC10
GNMT LAMTOR3 ADAM12 DECR1 UXS1 TPP2 HGD CPB2 PJA2 PPAT DPM1 APOB NOAZFP ENY2 ANG SH3BGR ATP6V1C1 PEX13 CYP2C8 ZBTB11 PARP11 PDE2A SPTSSA GLCE APOC3
ZNF331 CCDC90B CBLB GAPVD1 VPS54 ATF2 MRE11 ECM2 PIKFYVE CDR1 TRAK2 ERBIN GSTM3 PSMD10 F5 CD52 HOMER1 ADIPOR1 ALB ABCD3 TNNI3K HADHA PKIA SLC16A10 SLC19A2
POLR2K RPL10L ZNF778 MRPS10 GFOD1 ABHD3 CFH SLC30A5 COXFA4 CMC2 LINC00667 SPTLC1 CHMP5 PPA2 RPL41 POLR3F CD4 IL6ST CEMIP RAB28 LSAMP MRFAP1L1 ZNF329 EOLA1 VAMP7
TPTE PAGE1 SMARCA2 AGGF1 LGI2 HAMP SNX16

Decreased expression (344):
LRRN2, DOHH, MAP2K2, QTRT1, LSR, DAPK3, LMNB2, VARS1, SARS2, ATP5F1D, TELO2, ZNF787, BBC3, NPEPL1, PKP3, SCRIB, CCND1, MRM1, NDUFS7, THOP1, PSMD3, CACTIN, E2F4, DNAJC11, PGLS,
EVL, TMEM147, MTA1, FAM174C, KIFC3, PTBP1, SIX5, CPSF1, CDK10, HNRNPA0, ECSIT, NFKBIL1, ZNF16, BOP1, RPL36, FBL, ADORA1, MSL1, WDR18, CCDC85B, TOR4A, LHX1, PUS1, TOMM40, IMPDH2,
DFFB, NDUFV1, EGLN2, SNPH, TXNRD2, YJU2, PUF60, TCF15, MRPL4, RNPS1, NAT9, RNF208, TNFRSF10C, TRMT61A, SLC12A9, PRR7, COX10, CLSTN3, RFC2, VAV3, TWF2, C1orf216, CIC, TMEM161A, LZTR1,
HGH1, SNRPA, RPP38, PRL, ZNF696, ZNF444, RIC8A, TMED9, HRAS, CEBPD, PNMA8A, PIEZO1, AP3D1, GYPC, ELAVL3, TSR3, PLIN3, SLC38A10, SYMPK, PPAN, PIGQ, TIMM13, SGTA, SLC52A2, CCKBR,
FASTK, TBX19, TNFRSF1A, ZNF768, RNF126, USP5, MAPK11, BTBD2, NDST1, INTS11, TLCD3A, TUBB3, FSHB, CDC42BPB, ZNF34, CLDN6, KXD1, GIPC1, TLE5, RIN1, PTGES2, U2AF1, GIPR, WHR1, ARMC6,
KCNK5, HSPBP1, LSM7, NPR1, AGAP2, ARHGAP35, AFG3L2, LRRC14, MTG1, GDPD5, SIRT6, CDH15, PDLIM4, PNKP, SNRNP70, TRAF2, RAB11FIP3, GSDMD, TTYH1, RASGRP1, MYO15A, PIN1, PRPF19, KRI1, MLST8,
ZNF205, HARS1, CCDC9, SCN2B, COA7, PTDSS2, SIT1, SDK2, LRFN4, TAP2, TRPV6, CROCC, ADCY8, CLUH, KLF13, DENND2D, PICK1, POLG, ZFP36L1, CERS4, TUBBP5, MATK, C3orf36, TAF5L, OR7C2,
RCC1L, H2AX, EPN1, NOC2L, UBXN6, ZDHHC18, GNB1, RAB3B, DDX54, RAPSN, CHAF1A, KAT2A, EEF2, PHLDB1, A4GALT, NLE1, MECR, AMBRA1, MYL10, OTOR, TSPAN4, OGFR, USP13, RANGAP1, NCLN,
MBOAT7, IQCC, EVPL, TSC22D4, INS, NDRG4, SLC27A3, LMTK1, RHBDD3, MBD3, CDC34, ALKBH4, PLEKHG3, TMED3, CSH1, SFI1, CHST8, MAP1LC3C, ZNF446, RITA1, SSNA1, MMP14, DHX30, TSSC4, ZNF146,
OGFOD2, PANK4, ACVR2B, SMG5, LDHB, PRMT1, NME3, THEM6, CELA2A, SPTBN4, DMAC2, VRTN, SLC6A13, SLC12A4, RASSF7, PLPPR3, ITGA3, ATAD3A, FLT4, WSCD1, DMTN, RNF220, POLR2E, NOP2, BABAM1,
RRP1, POLL, NUFIP1, ACTN1, WNT4, HSF1, DVL1, MACF1, IL2RB, PACSIN3, SH2D2A, ARHGEF16, REXO4, FAAP100, GH2, EIF3K, SUGP1, AURKAIP1, NT5C, CCHCR1, ZNHIT2, DBN1, NOP56, SLC61A1, CYP11B2,
CD151, FKBP2, SCNN1D, FBXL6, FARSA, BCS1L, RNPEPL1, TCF3, UBE2S, KCTD17, PROCR, MED16, FES, ZNF507, POMGNT1, LONP1, GLI1, RABAC1, RNF126P1, FDXR, POLRMT, ARHGAP44, PFN1, CARD9, ARMC7,
GABRD, PLEKHG6, RUVBL2, CCDC81, MRPS34, CRACDL, WDR74, GIT1, BASP1, KLC2, PRUNE2, FASTKD4, DDOST, P3H3, TPI1, TMEM115, DNAJC7, ERF, HPS1, RBM17, CES1P1, NCAPH2, CRH, ZC4H2, PPRC1,
NELFB, SCTR, CTIF, LHPP, NCAPG2, TAF10, BMP7, RPS28, PSD, MCM7, LPP, ARL6IP4, APBA3, RANBP3, CCDC28B, SDF4, POLD1, ERCC2, TLK2
